Gene list: TRAF2
Species: Homo sapiens
Database: Harmonizome dataset LINCS L1000 CMAP CRISPR Knockout Consensus Signatures
Description: TNF receptor-associated factor 2. The protein encoded by this gene is a member of the TNF receptor associated factor (TRAF) protein family. TRAF proteins associate with, and mediate the signal transduction from members of the TNF receptor superfamily. This protein directly interacts with TNF receptors, and forms a heterodimeric complex with TRAF1. This protein is required for TNF-alpha-mediated activation of MAPK8/JNK and NF-kappaB. The protein complex formed by this protein and TRAF1 interacts with the inhibitor-of-apoptosis proteins (IAPs), and functions as a mediator of the anti-apoptotic signals from TNF receptors. The interaction of this protein with TRADD, a TNF receptor associated apoptotic signal transducer, ensures the recruitment of IAPs for the direct inhibition of caspase activation. BIRC2/c-IAP1, an apoptosis inhibitor possessing ubiquitin ligase activity, can unbiquitinate and induce the degradation of this protein, and thus potentiate TNF-induced apoptosis. Multiple alternatively spliced transcript variants have been found for this gene, but the biological validity of only one transcript has been determined. [provided by RefSeq, Jul 2008] (NCBI Entrez Gene Database, 7186)
Link: https://ncbi.nlm.nih.gov/gene/7186
Set type: gene perturbation
Association: gene-gene associations by differential expression of gene A following perturbation of gene B
Measurement: gene expression by L1000 assay

Increased expression (249):
CD40, GLOD4, ZDHHC6, SIRT3, LTF, CA2, H1-0, MBD1, HNMT, GAPDH, MYBPC1, CSRP3, NUSAP1, IGFBP2, GATM, ALCAM, DPYD, GLUL, ANPEP, PRDX3, SELENOP, CD200, GLUD1, SLC16A1, MB,
MAT2B, ACAT2, IMPDH2, GABARAPL2, DAZAP2, PDE4B, GARS1, TIMM9, IGFBP5, SERPINA1, GLUD2, ENPP2, PLEK, CCL22, MSMO1, DCXR, UQCRC2, GRB7, UGT2B28, MRPL19, CNN3, RAD23B, NTS, CD59, NUDT2,
CDK14, CXCL13, ANG, HPGD, SMCO4, DHRS1, ADAM28, COMMD10, CSF2RB, PLGRKT, WNT5A, CXCL12, ILK, CLDND1, CYBRD1, GOLM1, CCNA2, NES, KIFAP3, PSMD10, RNASE6, CHI3L1, CLNS1A, SRSF1, PEA15,
CHEK2, TACSTD2, ARMCX2, NTRK2, SLN, PFDN5, TARP, TMEM38B, BBOX1, STEAP1, CD52, MRPL24, EPHX2, RSL24D1, HBD, TMEM14B, APOC2, TNC, CETN2, MUC5AC, POLB, BIRC5, TM4SF4, GIMAP4, KRT23,
NEK2, C1orf115, IVNS1ABP, CIAO3, MMP12, GABRP, LSM2, C11orf58, LYZ, NEK7, PER3, ANKS1B, A2M, MYL2, MYL1, THYN1, AKR7A3, ECI2, GSTA4, NIPSNAP2, IL1RN, HAX1, TFPI, GDI2, DHCR7,
COPS4, GRAMD1C, SPINK5, PRKCA, NCAPD3, MED28, ALB, MME, CYP2C18, ATP2B4, GOT1, MYH2, FCER1A, TNNI2, PCK2, EAPP, PSMC3, THY1, GSTT2, PRIM1, TST, ARL3, CNOT8, FMO5, NIPSNAP1,
HMGB2, NDUFS4, DOK5, NCOA4, ALDOC, SRP9, NUDT21, CYP11A1, EXTL2, PDIA3, HSPB7, SARS1, NPM3, PEX11B, GCA, ID4, ARNT2, RNASEH2A, BCL2A1, RPS17, MAP3K5, PSIP1, C1orf54, MYOT, RALB,
RBMX, NUP37, CALML3, RCN2, ARID4A, RBX1, RHOA, HAPLN1, PLA2G4A, FN3KRP, RPS5, MREG, RAB13, ACP3, HLA-DOB, PSMA1, ARPC5, GINS2, CDCA4, SELL, CANX, SKIC8, RAD51C, SAMSN1, ZDHHC4,
ATP6V1B2, PSTPIP2, IL15, LRIG1, HPX, PGD, PXMP2, LCP1, GJB1, TTLL1, ERGIC2, CPOX, CREB3L1, ATG5, MYO1C, SLC1A1, ATP5MC2, SUSD4, PTPN22, PEX2, DAP, STOML2, HAL, IGSF6, MUC5B,
PCYOX1L, CCL17, MAD2L1, TERF2, HADHA, PTPRZ1, CYP2E1, MOCS2, MYOZ1, TTN, DHPS, PSMA2, NIBAN1, ACP5, CCR7, DHCR24, POLE2, APEX1, DIRAS3, LY6D, SET, ANO10, FGG, CD69

Decreased expression (247):
PTK2, TPSAB1, GPRC5A, USP7, SLC38A1, TFPI2, MBL2, HSPA1A, TENT5A, AEBP1, AKR1C2, AKR1C1, LAMB1, BRD2, BASP1, LIMCH1, AQP3, CASP10, HSPB8, DYNLL1, ACKR3, APOD, SFRP4, SIK1, PNMA8A,
TGFBI, STC1, AMIGO2, NDRG1, ZNF423, CYP4B1, CEACAM6, CXCL1, CFD, NAMPT, TUFT1, AKR1B1, NVL, PLAAT3, NRCAM, ADGRF5, DEGS1, SYNGR3, CDH3, NOTCH2NLA, PROCR, SAMD4A, MAN1C1, SLC20A1, FN1,
PFKFB3, AXL, FNDC3B, PPP2R5E, BIK, CACNA2D2, PROM1, SMAD7, GPX3, ANGPTL4, MID1, SLC39A8, HMOX1, PMP22, GOLGA8H, ITIH5, AMOTL2, LIPG, CRY1, TSC22D2, LAMA2, MIR22HG, NPTX2, IPO13, LPCAT1,
FBLN2, GAREM1, LGR5, MYO1B, GEM, COL9A2, DCLK1, AKR1C3, CXCL8, LAMA5, DDIT3, MICAL1, AGR2, WASL, PXDC1, THBS4, UCHL1, MYO6, PARP12, EZR, AKIRIN1, PLK2, MMP3, RGS5, SNRNP70,
PLEKHM1, ISG15, MYH11, SPP1, S100P, TAC1, ITPR3, LRP4, LOXL2, CSRP2, LGALS3BP, SPATA20, EFNA1, ASPN, DMTF1, CCND3, CLEC2B, ASAP2, S100A11, TSPAN13, MAP7, TGFA, COMP, FOXJ3, SNAPC1,
SYNE1, COL6A2, NETO2, FBLN1, RHOB, KANK1, H1-2, DACH1, IRF7, NRIP3, YTHDF1, SEMA3C, GNAS, HSPA2, MINK1, AGAP1, CTSL, RHOBTB3, LEFTY1, GALNT14, COL14A1, PLS3, HK2, CYFIP2, TPPP3,
ELF4, TUBB6, S100A8, ADCY9, ATP9A, COL16A1, FOSB, SCD5, FTH1, USP9X, KCNJ15, TUBB2B, SOX4, G0S2, CUX1, OGDH, CERT1, RABEP2, TMEM260, COL1A1, PRKCZ, IGF2BP3, LCN2, SRPX, JMJD1C,
RBPMS, NID2, SAFB2, ADCY1, GALC, FAM13A, IL6, MSN, CDKN1A, IGF2R, ZNF12, INA, DACT1, C3orf52, STAG2, SPATS2L, NKX2-1, BCL3, SLC2A6, INAVA, JAG1, UCP2, LAMP5, ZBTB10, U2AF2,
ENC1, CLCN4, ZBTB38, ARPC1B, TXLNA, WSB1, CELF2, SIDT2, H2BC12, PRRC2C, VLDLR, GNG11, INPP4B, ATP13A1, ING3, PNMA2, ANKRD11, EGR1, AGRN, GALNT2, DPYSL2, KIAA0930, RAB11FIP1, SYT1, FZD2,
ST18, STK39, MYLIP, PDZD2, ECM2, PLXNA1, FRZB, PARP8, ARHGAP29, NAA15, FABP5, TPD52, FOXD1, CTSK, SQSTM1, OSR2, NOTCH1, FGFR3, MXRA5, ADH1B, NPC1, SDCBP
